Organism: Homo sapiens
Source: Harmonizome dataset NIBR DRUG-seq U2OS MoA Box Gene Expression Profiles
Set type: drug perturbation
Association: gene-drug perturbation associations by differential expression of gene following drug perturbation
Measurement: gene expression by RNA-seq

Increased expression (47):
RPS15, RPLP2, GSTP1, TIMM17B, RPL37A, OLFML3, FAU, PHPT1, MYL12B, FTL, RPS27, MZT2B, COX8A, NDUFA3, RPL28, COX6B1, COX5B, RPL18, METRN, PSMB6, TBCB, NAA38, MLF2, ATOX1, C19orf33,
LGALS1, NDUFA13, UBC, TMEM9, NDUFB10, DTYMK, BLVRB, MAP7D1, TRAP1, APEH, MVP, HSD17B10, UQCR10, SNRPB, TIMM13, CALR, PDGFRB, GADD45GIP1, RPS19, UBA52, NDUFB7, MICOS13

Decreased expression (22):
ZNF740, RPL11, MAGED1, NFKBIA, MCM3, SF3B6, TOR1B, PPDPF, MYL6, JDP2, TARDBP, EEF1A1, RBPJ, EIF1, SMG1, RXYLT1, ARF6, CDC20, RPL3, LRRN1, HNRNPAB, ARHGEF25

Set: AC-31-AY35_0.1uM
Dose=0.1uM, 1,2-Ethanedione, 1,2-bis(4-chlorophenyl)-, Carboxylesterase Inhibitors targeting CES1, CES2, CES3, CES1P1, CES5A (Novartis, 18946)
Link: https://pubchem.ncbi.nlm.nih.gov/compound/18946
